Gene set: CPC017 MCF7 24H-cp 55,940-10.0
Species: Homo sapiens
Database: Enrichr library LINCS L1000 Chem Pert
Set type: genes differentially expressed after treatment with a drug or compound
Resource: https://clue.io/

Up-regulated or higher (22):
ADH5 AKR1A1 ALDH3A2 APEH ASS1 ATXN2L BHLHE40 BTF3P11 CCKAR COL10A1 CREB1 CRY2 DPT FDFT1 HTR5A ITGAE PKLR PROS1 PTK2B RAC2 REEP4 SOX11

Down-regulated or lower (8):
- ARL1 (ARF like GTPase 1)
- BAD (BCL2 associated agonist of cell death)
- CD47 (CD47 molecule)
- CDC6 (cell division cycle 6)
- COL4A3 (collagen type IV alpha 3 chain)
- COX7C (cytochrome c oxidase subunit 7C)
- DICER1 (dicer 1, ribonuclease III)
- H4C4 (H4 clustered histone 4)
